Silenced gene: ENPP5
Species: Homo sapiens
Database: CM4AI KOLF21J CRISPRi Gene Perturbation Atlas, Harmonizome

Up-regulated genes (238):
MAP3K7CL, MISP, TM4SF1, LRTM2, NUDT21, MLANA, NYAP1, TREM2, WNT7B, BTN1A1, FHIP2A, LBP, MAGEC3, ERCC1, IL22RA2, GPR85, MS4A6E, ZNF132, RNF17, GH1, APOB, GSDMB, SLC26A4, LORICRIN, PKNOX2,
SPINK2, CHAMP1, ZNF875, MEFV, FCGBP, SLC2A5, ZNF444, OR52E4, KL, FAM187B, SMYD1, AP4E1, GLB1L, DNAL1, TAS2R13, MAGEB2, FAM163B, CCIN, SLC39A7, SSTR1, TSSK4, WT1, ZNF324B, GSTT4, HSPH1,
PTAFR, MYBPHL, GAD2, TPD52L2, OSR2, MMP20, PLPP4, PRSS21, PLCXD1, SLC15A5, RPS19, ETV3L, AWAT1, KCNA5, ESX1, RRAS2, OR9Q1, ZBED6, MCHR1, SPMAP1, PATE4, DUOX2, RAMAC, UBE2G2, DDX21,
SP7, OXER1, GPR65, GPR50, SCIMP, SLC14A1, SCRT1, MYO1A, ITK, NOD2, POM121L2, PRICKLE4, GUCY2D, VCAN, UNC13B, PDCD1LG2, ROM1, PPM1G, TRPV2, ASGR2, MS4A12, PLGLB2, CELF3, GOLGA6C, USH1G,
CYP2A6, PBX2, CXCL1, KRTAP13-4, SPDYE8, ARMCX6, PABPN1, NOTUM, ACVR2B, RPP25, ZNF593OS, DDN, ADGRA1, GIPC3, HES2, RNF133, SOAT2, LY86, CYP2E1, GRAP, RSPO3, ANKS4B, INTS1, PADI6, C11orf86,
CTAG2, TMEM156, SMIM10L2B, GH2, EMP1, CMKLR1, FSCN2, HACD4, TBXT, LAMB4, TRIM10, PEAK3, DLX3, TAS1R1, SATB2, GOLGA6B, PTGS2, LTK, ANXA7, SPAG6, SCN10A, SPMIP5, GP1BB, ABRA, CACNG2,
MS4A14, PABPC1L2B, SERPINB8, TMEM88, AMBP, ERMN, DMRT2, RNASE9, NACAD, OR6B1, CATSPER3, UBE2L5, CCDC117, CFAP45, RLN3, GPHRA, LAMB3, SMCO3, C1QL2, WDR64, ASB9, POU3F1, CYP2W1, SOCS5, SYTL5,
TG, ITIH6, HLA-B, HNF1B, ALG13, EZHIP, ALPK2, TNFSF15, CRYBB3, VSIG10L2, NLRP3, DMRTC1, OR2B11, MAT2A, PGD, SPAAR, FGR, FOXS1, ERN1, FAM237A, ZACN, ALDOB, RHOXF2, KCNJ4, PTCH1,
USP42, APBB1IP, TDRD10, MIF4GD, THEM5, PROCR, USP50, MYL4, ATP6V0A4, POTEF, AUP1, SLC17A8, CCDC42, NECTIN4, SGCA, ARHGAP19, CXCR6, SKOR2, SCRT2, LYLDT1, LTF, NKAIN2, ARG1, PIP4P2, KCND3,
PARP3, H2AP, IZUMO3, TNFRSF9, GSTZ1, ZNF705D, STPG3, GBA3, AGAP2, LURAP1L, YPEL2, TMEM59L, METAP2
